C11ORF21
Homo sapiens, Enrichr library LINCS L1000 CRISPR KO Consensus Sigs

Set type: genes differentially expressed after knockdown, knockout, mutation or overexpression of the named gene
Resource: https://maayanlab.cloud/sigcom-lincs/#/Download

Up-regulated or higher (248):
A2M, ACKR3, ACP6, ACTB, ADAT1, ADCY3, ADD3, ADH5, ADIRF, AK4, ALCAM, ALDH4A1, ALDOA, ANPEP, APLP2, AQP1, ASPM, ATP8B1, AZIN1, B4GAT1, BARD1, BEX1, BHLHE41, BMP4, C7,
CA2, CASP2, CBX1, CCNE2, CCNF, CD302, CDC42, CDCA4, CDKN2C, CDKN3, CEBPA, CHEK1, CHN1, CLU, COL1A2, COL6A1, COL6A2, COL6A3, COLEC12, COX7B, CPE, CPNE1, CPOX, CRABP2, CRIP2,
CRYBG1, CTBP1, CTSG, CTSZ, CXCL12, CXCL14, DCXR, DHFR, DLGAP5, DLST, DNASE1L3, DPYD, DPYSL2, DPYSL3, DTL, EBP, EIF2S3, EIF5A, ENO1, EPHB2, EXOC5, FABP1, FAR2, FBP1, FCGBP,
FGFR3, FHL1, FKBP14, FOXF1, FSTL1, FUT8, GATM, GINS2, GLT8D2, GLTP, GLUD2, GNAS, GPM6B, GPSM2, GTF2I, GUCY1B1, HADH, HBB, HDAC1, HELLS, HIP1, HLTF, HMGN1, HMGN2, HNRNPD,
HNRNPL, ICMT, ID1, ID4, IDH2, IFRD2, IL10RB, IL13RA2, ILK, ITGAE, KCTD12, KIF11, KIF14, KIF15, KIF20A, LAMP5, LAPTM5, LBR, LIG1, LMNB1, LOXL1, LPL, LTBP1, LY75, LYPLA1,
LYZ, MAB21L2, MAGT1, MAP2K6, MCM2, MCM5, MECOM, METRN, MFHAS1, MST1, NCAPD3, NDNF, NEBL, NES, NKAPD1, NMU, NONO, NR1D2, NR2F1, NSD2, NTRK2, NUCKS1, NUDT21, NUSAP1, OLFM1,
OLFM4, PADI2, PAICS, PBK, PBX1, PCOLCE, PCSK1N, PCYOX1, PDGFD, PDIA3, PER2, PER3, PGK1, PHACTR4, PLAC8, PLAT, PLPBP, POLE2, PRDX2, PRIM1, PRKAR2A, PRKD3, PRKDC, PRMT2, PRR11,
PRR5L, PTGS2, PTMA, PTP4A2, PTPRN2, PTX3, PXMP2, RBBP4, RBBP8, RBM3, RCAN1, RPA3, RRM1, S100A2, SALL2, SCD, SCG2, SDC1, SDC2, SELENBP1, SELENOP, SET, SFTPC, SKP1, SKP2,
SLC25A37, SLC2A4RG, SLC37A4, SNX7, SORL1, SPARC, SPIN1, SRC, SRPX, SSBP2, STT3A, SUMO3, SUZ12, TACC1, TAF9B, TBL1XR1, TCEA1, TFDP1, THYN1, TMEM204, TMEM47, TMEM50B, TMSB15A, TMT1A, TNC,
TPBG, TRIP13, TRMT5, TSPAN5, TUBB, TWIST1, TXLNA, TYRP1, UBE2E3, UBE2G2, UBR7, VCL, VPS28, WDR76, WNT5A, XK, XPO7, ZBTB18, ZNF160, ZNF264, ZNF395, ZNF423, ZNF652

Down-regulated or lower (243):
ABHD4, ABI1, ACSL1, ACTA1, ADGRE5, AKAP12, AKAP9, AKR1B10, ALDH1A1, AMDHD2, APOD, ARL8B, ARPP19, ASNS, ATF3, ATG101, AZGP1, BAZ2B, BECN1, BIK, BTG2, C1S, C3, CA12, CAP2,
CCL20, CCL5, CCNL1, CD46, CD55, CDC16, CDC34, CDIPT, CDK7, CDKN1A, CFB, CHAC1, CHMP4A, CITED2, CKM, CLDN1, COL15A1, COX7A1, CREM, CRYAB, CTH, CTSL, CXCL1, CXCL11, CXCL13,
CXCL2, CXCL5, CXCL8, CYP1B1, DDIT3, DDIT4, DNAJB1, DNAJC12, DNM1L, DRAM1, DSP, DUSP14, ECM1, EFNA1, EGR1, EIF2AK3, ELOVL5, EPS8, FADS3, FHL2, FKBP11, FNDC3B, FOSL2, FOXO1, FXYD3,
GABARAPL1, GABRP, GADD45A, GALE, GCNT3, GDF15, GLRX, GNG11, GPNMB, GPRC5A, GPRC5B, GRB14, GRWD1, GULP1, HACD1, HERC6, HERPUD1, HMOX1, HOMER3, HSPA1A, HSPA6, HSPB1, HSPB8, HSPH1, HTATIP2,
IFI27, IFI35, IFIT1, IFRD1, IGF2R, IL1RN, IL32, IL6, INHBA, INPP4B, IRS2, ISG15, ISG20, JUNB, KCTD13, KLHL24, KLHL41, KRT14, KRT17, KRT18, KRT7, LACTB2, LCN2, LGALS8, LPAR6,
LRP10, LRPPRC, LUM, LXN, LY96, MAGEA12, MAGEA3, MAGEA6, MB, MBNL2, ME1, MFAP5, MFSD1, MLLT11, MMP1, MMP7, MSMB, MTCL1, MVP, MX1, MYO5A, MYO6, NAMPT, NEU1, NOX4,
NPY1R, NR4A2, NRCAM, NUDT9, NUPR1, OPN3, OPTN, OSR2, P4HA2, PANK2, PARP12, PCBD1, PDE4DIP, PDLIM5, PDZK1IP1, PEG10, PERP, PHYH, PICALM, PIEZO1, PIEZO2, PLAAT3, PLAAT4, PLK1, PLK2,
POLD4, POSTN, PPP1R15A, PRAME, PROCR, PRSS23, PRSS8, PTK2B, PTP4A1, PYCARD, QPCT, RABGGTB, RELB, RGS2, RHOB, RNPS1, RRS1, S100P, SAT1, SCN1B, SERPINB2, SGK1, SHTN1, SIK1, SLC19A2,
SLC25A4, SLC3A2, SLPI, SMPDL3A, SMPX, SNAP25, SOD2, SORBS2, STAP2, STAT1, STX4, TAC1, TAP1, TCIM, TENT5A, TGFA, TGM2, TIMP1, TIPARP, TLK2, TM4SF1, TMEM135, TNFSF10, TNFSF9, TNNC1,
TNNC2, TPD52L1, TSC22D1, TTC17, TTN, TUBB4A, UBE2L6, UPK1B, USP3, VAT1, VGLL4, VLDLR, WASHC4, WDR45, WTAP, XCL1, YBX3, ZC3H15
